Genes Down-Regulated In Expression In VUB01 Vs VUB03 NPCs GSE7178
Homo sapiens, Enrichr library HDSigDB Human 2021

Study: GSE7178
Set type: gene signatures collected for Huntington's disease research
Resource: https://www.hdinhd.org/

Genes (81):
AMACR, AMPD3, B3GLCT, BEX4, BIRC8, C1GALT1C1, C1QTNF3, CALCA, CAT, CCDC91, CFLAR, CHM, CTSO, DCAKD, DRC11, DRC4, EDNRB, EIF2S3, EIF2S3B, ENOX2, FKBP1A, FKBP1C, FUNDC1, GNAI3, GPM6B,
HELQ, IAH1, INPP5F, ITGB1BP1, KANSL1, KDM4B, MCTS1, MED30, MEIS3, MEIS3P1, MEIS3P2, MNS1, MORF4L2, MTM1, MTMR1, NAP1L5, NDUFB11, NET1, NKAP, NKRF, NNAT, PABIR3, PABPC4L, PDHA1, PIR,
PSMD10, PURA, QPCT, RALB, RAP2C, RBBP7, RBMX2, RLN1, RLN2, RNF213, RTL8A, RTL8B, RTL8C, RWDD2B, SLC25A14, STAG2, SUMF1, TCEAL1, TMEM164, TRAPPC2, TULP3, TUSC1, UBA1, UBE2A, USP11,
VAMP5, WARS2, WDR44, WDR90, XIAP, ZDHHC9
